Organism: Homo sapiens
Source: Harmonizome dataset LINCS L1000 CMAP Signatures of Differentially Expressed Genes for Small Molecules
Set type: small molecule perturbation
Association: gene-small molecule associations by differential expression of gene following small molecule perturbation
Measurement: gene expression by L1000 assay

Increased expression (144):
- 1060P11.3
- ACKR3 (atypical chemokine receptor 3)
- ACTG2 (actin gamma 2, smooth muscle)
- ADM (adrenomedullin)
- ALOX5AP (arachidonate 5-lipoxygenase activating protein)
- AOPEP (aminopeptidase O (putative))
- AREG (amphiregulin)
- ASNS (asparagine synthetase (glutamine-hydrolyzing))
- ASS1 (argininosuccinate synthase 1)
- ATF3 (activating transcription factor 3)
- BEX4 (brain expressed X-linked 4)
- BLCAP (BLCAP apoptosis inducing factor)
- BTG2 (BTG anti-proliferation factor 2)
- BTG3 (BTG anti-proliferation factor 3)
- C1orf116 (chromosome 1 open reading frame 116)
- CA2 (carbonic anhydrase 2)
- CADM1 (cell adhesion molecule 1)
- CASP1 (caspase 1)
- CCL20 (C-C motif chemokine ligand 20)
- CCND2 (cyclin D2)
- CD55 (CD55 molecule (Cromer blood group))
- CEACAM6 (CEA cell adhesion molecule 6)
- CES2 (carboxylesterase 2)
- CHAC1 (ChaC glutathione specific gamma-glutamylcyclotransferase 1)
- CLEC2B (C-type lectin domain family 2 member B)
- COL4A5 (collagen type IV alpha 5 chain)
- CPE (carboxypeptidase E)
- CSTA (cystatin A)
- CTNND1 (catenin delta 1)
- DDB2 (damage specific DNA binding protein 2)
- DENND1B (DENN domain containing 1B)
- DES (desmin)
- DGKA (diacylglycerol kinase alpha)
- DIPK1A (divergent protein kinase domain 1A)
- DKK3 (dickkopf Wnt signaling pathway inhibitor 3)
- DNAJB2 (DnaJ heat shock protein family (Hsp40) member B2)
- DNAJB9 (DnaJ heat shock protein family (Hsp40) member B9)
- DNMT3A (DNA methyltransferase 3 alpha)
- DRAM1 (DNA damage regulated autophagy modulator 1)
- DST (dystonin)
- DUSP1 (dual specificity phosphatase 1)
- DUSP14 (dual specificity phosphatase 14)
- DYRK3 (dual specificity tyrosine phosphorylation regulated kinase 3)
- EIF1 (eukaryotic translation initiation factor 1)
- EPAS1 (endothelial PAS domain protein 1)
- EPS8L2 (EPS8 signaling adaptor L2)
- ERBB4 (erb-b2 receptor tyrosine kinase 4)
- ETHE1 (ETHE1 persulfide dioxygenase)
- FAS (Fas cell surface death receptor)
- FBN2 (fibrillin 2)
- FCGBP (Fc gamma binding protein)
- FDXR (ferredoxin reductase)
- FEZ1 (fasciculation and elongation protein zeta 1)
- FHL2 (four and a half LIM domains 2)
- FILIP1L (filamin A interacting protein 1 like)
- GAB2 (GRB2 associated binding protein 2)
- GAGE3
- GAS6 (growth arrest specific 6)
- GASK1B (golgi associated kinase 1B)
- GJA1 (gap junction protein alpha 1)
- GLRX (glutaredoxin)
- GNA15 (G protein subunit alpha 15)
- GPX2 (glutathione peroxidase 2)
- GSDMB (gasdermin B)
- H2AC6 (H2A clustered histone 6)
- HBEGF (heparin binding EGF like growth factor)
- HERPUD1 (homocysteine inducible ER protein with ubiquitin like domain 1)
- HLA-DQA1 (major histocompatibility complex, class II, DQ alpha 1)
- HMOX1 (heme oxygenase 1)
- IER5 (immediate early response 5)
- IL1B (interleukin 1 beta)
- IPO13 (importin 13)
- ISG20 (interferon stimulated exonuclease gene 20)
- JAG1 (jagged canonical Notch ligand 1)
- KCNJ2 (potassium inwardly rectifying channel subfamily J member 2)
- KRT14 (keratin 14)
- LDB3 (LIM domain binding 3)
- LGALS4 (galectin 4)
- LIMK2 (LIM domain kinase 2)
- LPAR6 (lysophosphatidic acid receptor 6)
- LRP10 (LDL receptor related protein 10)
- LY96 (lymphocyte antigen 96)
- MIR22HG (MIR22 host gene)
- MME (membrane metalloendopeptidase)
- MTSS1 (MTSS I-BAR domain containing 1)
- MUC2 (mucin 2, oligomeric mucus/gel-forming)
- MVP (major vault protein)
- MXI1 (MAX interactor 1, dimerization protein)
- NCF2 (neutrophil cytosolic factor 2)
- NDRG1 (N-myc downstream regulated 1)
- NEAT1 (nuclear paraspeckle assembly transcript 1)
- NPIPB3 (nuclear pore complex interacting protein family member B3)
- NUPR1 (nuclear protein 1, transcriptional regulator)
- OGT (O-linked N-acetylglucosamine (GlcNAc) transferase)
- OLFM4 (olfactomedin 4)
- P2RX4 (purinergic receptor P2X 4)
- PEG3 (paternally expressed 3)
- PERP (p53 apoptosis effector related to PMP22)
- PHLDA3 (pleckstrin homology like domain family A member 3)
- PIK3CA (phosphatidylinositol-4,5-bisphosphate 3-kinase catalytic subunit alpha)
- PLA2G4A (phospholipase A2 group IVA)
- PLEKHM1 (pleckstrin homology and RUN domain containing M1)
- PMM2 (phosphomannomutase 2)
- PRUNE2 (prune homolog 2 with BCH domain)
- PTP4A3 (protein tyrosine phosphatase 4A3)
- RFNG (RFNG O-fucosylpeptide 3-beta-N-acetylglucosaminyltransferase)
- RGCC (regulator of cell cycle)
- RIPK4 (receptor interacting serine/threonine kinase 4)
- RUBCNL (rubicon like autophagy enhancer)
- SARS1 (seryl-tRNA synthetase 1)
- SCD5 (stearoyl-CoA desaturase 5)
- SCGB1D2 (secretoglobin family 1D member 2)
- SCGB2A1 (secretoglobin family 2A member 1)
- SCUBE2 (signal peptide, CUB domain and EGF like domain containing 2)
- SDC1 (syndecan 1)
- SEMA3C (semaphorin 3C)
- SERPINA1 (serpin family A member 1)
- SERPINB2 (serpin family B member 2)
- SERPINB5 (serpin family B member 5)
- SESN1 (sestrin 1)
- SIK1 (salt inducible kinase 1)
- SLC2A5 (solute carrier family 2 member 5)
- SLC6A8 (solute carrier family 6 member 8)
- SNAI2 (snail family transcriptional repressor 2)
- SOCS2 (suppressor of cytokine signaling 2)
- SQSTM1 (sequestosome 1)
- ST18 (ST18 C2H2C-type zinc finger transcription factor)
- SULF1 (sulfatase 1)
- SULT1C2 (sulfotransferase family 1C member 2)
- TIGAR (TP53 induced glycolysis regulatory phosphatase)
- TNFSF4 (TNF superfamily member 4)
- TNNC1 (troponin C1, slow skeletal and cardiac type)
- TP53I3 (tumor protein p53 inducible protein 3)
- TP63 (tumor protein p63)
- TPP1 (tripeptidyl peptidase 1)
- TRIB3 (tribbles pseudokinase 3)
- TRIM22 (tripartite motif containing 22)
- TRIM29 (tripartite motif containing 29)
- VEGFA (vascular endothelial growth factor A)
- WARS1 (tryptophanyl-tRNA synthetase 1)
- WFDC1 (WAP four-disulfide core domain 1)
- WIPI1 (WD repeat domain, phosphoinositide interacting 1)
- XIST (X inactive specific transcript)
- ZMAT3 (zinc finger matrin-type 3)

Decreased expression (282):
ACOT7, ADISSP, AKAP7, AKR7A2, ANP32E, ANXA6, APOBEC3B, ARHGAP19, ARL6IP1, ASF1B, ASPM, ATAD2, AURKA, AURKB, BCHE, BCLAF1, BIRC5, BLM, BMPR1A, BRCA1, BUB1, BUB3, CALD1, CARHSP1, CBR3,
CCNA2, CCNB2, CCNE2, CCNF, CD99, CDC25A, CDC25B, CDC25C, CDC42, CDC45, CDC6, CDC7, CDCA3, CDCA8, CDH2, CDK1, CDKN3, CDT1, CENPA, CENPE, CENPF, CENPI, CENPM, CENPN, CENPU,
CEP55, CHAF1B, CHEK2, CHRDL1, CIT, CKAP2, CKS1B, CKS2, CLU, COL4A2, COL9A3, CSGALNACT1, CXCL12, DBF4, DCK, DCXR, DEPDC1, DHFR, DHTKD1, DKK1, DLGAP5, DNAJC9, DNM1, DNMT3B, DSCC1,
DTL, DUT, ECT2, EDNRB, EIF4A3, EPB41L2, ERCC6L, ESPL1, EXO1, EXOSC9, EZH2, FABP5, FABP7, FAM111A, FANCI, FBXO5, FEN1, FOLR1, FOXM1, FSTL1, FXYD5, GATM, GGH, GINS1, GINS2,
GINS3, GTSE1, H2AX, H2AZ1, H4C3, HADH, HAT1, HJURP, HLA-DPB1, HLTF, HMGB1, HMGB2, HMGB3, HMGN3, HMMR, HNRNPA2B1, HNRNPD, HOXC10, HOXC6, HSPA14, ICMT, IFT25, ITGB5, JADE1, JADE2,
JPT1, KANK2, KIF11, KIF14, KIF15, KIF18A, KIF18B, KIF20A, KIF20B, KIF23, KIF2C, KIF4A, KIFBP, KIFC1, KPNA2, LBR, LEPR, LMNB1, LMNB2, LMO2, LPL, LSM3, LSM6, MAD2L1, MARCKSL1,
MCAM, MCM10, MCM2, MCM3, MCM4, MCM5, MCM6, MCM7, MCUB, MELK, MGP, MIS18A, MKI67, MSH6, MYBL2, NCAPG, NCAPG2, NCAPH, NDC80, NEIL3, NEK2, NEMP1, NFIB, NME4, NMU,
NOTCH2, NPY, NPY1R, NR2F2, NSD2, NUCKS1, NUDT1, NUP210, NUP85, NUSAP1, OIP5, ORC6, PAFAH1B3, PARP2, PBK, PCLAF, PIMREG, PKMYT1, PLK1, PLK4, POLA1, POLA2, POLE2, PPP1CA, PRC1,
PRDX2, PRIM1, PRKAR2B, PSIP1, PTMA, PTTG1, PXMP2, RAB11A, RACGAP1, RAD51, RAD54B, RARRES1, RFC2, RFC3, RFC5, RMI1, RNASEH2A, RPA1, RPA3, RPP25, RPP30, RRM2, S100A10, SAP30, SEPHS1,
SERPINE2, SET, SHCBP1, SHLD2, SKA1, SKP2, SLC43A3, SMC2, SMC4, SMS, SNRNP25, SNRPF, SORBS3, SORD, SPAG5, SPARC, SPC25, SPDL1, SPTBN1, SRSF2, STIL, STMN1, SUV39H1, TACC3, TAF15,
TBL1X, TDP1, TFAP2B, TFPI, TIAM1, TIMELESS, TK1, TLE1, TMEM14A, TMEM97, TMPO, TOP2A, TPM1, TPX2, TRIP13, TRMT5, TROAP, TTK, TUBB, TUBB3, TUBB4B, UBE2C, UBE2S, UBR7, UGCG,
USP1, VCAM1, VCL, VRK1, XPO1, ZWILCH, ZWINT

Set: BRD-A12230535_Nutlin-3_A375_24.0_h_44.4_um
